# LJP006 HEPG2 24H-GDC-0941-10

Organism: Homo sapiens
Source: Enrichr library LINCS L1000 Chem Pert
Set type: genes differentially expressed after treatment with a drug or compound
Resource: https://clue.io/

Up-regulated or higher (108):
ACAA1, ADRB2, AHSG, AKR1C1, AKR1C2, ALDOC, APOA2, APOE, ASAH1, ATF4, BBX, BDH1, BEX4, BNIP3L, C5, CAMK2N1, CBR3, CBS, CCNG2, CDK5RAP3, CTDSP2, CTSA, CX3CR1, CYTH1, DAB2,
DST, EFS, EIF3L, EIF4B, ERBB3, FADS2, FBLN1, FGA, FGB, FGG, FGL1, FOXN3, FOXO4, GABARAPL1, GAGE3, GATA3, GDPD5, GLUL, GOLGA8A, GOLGA8B, GOLGA8H, GPNMB, GPX2, GPX3, GRN,
HADHA, HBP1, HDAC6, HMGCS1, IGFBP1, IRS1, IRS2, KRT7, MAF, MAOA, MAP1B, MCCC1, MFAP5, MTMR11, MTSS1, MTUS1, MVP, MXI1, NEAT1, NOP53, NPIPA1, NRIP1, OBSL1, PDCD4, PIK3IP1,
PIK3R1, PIM1, PLEKHA5, PLLP, PLPP3, PNMA8A, PTCH1, PTGIS, PTN, QARS, RAP1GAP, RASSF2, RB1CC1, SELENOP, SEMA3C, SERINC3, SLC67A1, SNHG32, SORBS3, STAP2, TF, TFAP2B, TFF1, TKT, TMEM97,
TMT1A, TPP1, TXNIP, VAT1, WDR45, WDTC1, WIPI1, YPEL5

Down-regulated or lower (98):
ADAM19, AK1, AMD1, ANXA3, AURKA, BAZ1A, BDNF, BIRC5, BTG3, BUB1, CA2, CCNA2, CCNB2, CD24, CDC20, CDC25A, CDC6, CDK1, CDKN3, CEMIP, CKS1B, CKS2, CXCL13, CYCS, DBF4,
DLGAP5, EIF4E, ELANE, EREG, EXOSC4, EZH2, FABP5, FEN1, FOLR1, FOSL1, GAL, GEMIN2, GRWD1, H2AX, HAT1, HSP90AA1, HSPA14, ID1, ID3, IER3, IGHM, IGKV4-1, JPT1, KIF20A, KPNA2,
LPL, LTF, LYPD1, MAD2L1, MAGEB2, MALL, MCM4, MKI67, MSLN, MYCBP, NCAPG2, NME1, ODC1, PBK, PCLAF, PHLDA1, PHLDA2, PLK1, PLK2, PNO1, PNP, POLE2, PRC1, PTTG1, RFC5,
RHOBTB3, RRM2, S100A2, S100A4, S100A6, S100A8, SELL, SERPINE2, SLPI, STK17A, STMN1, TAGLN, TDO2, TGFBI, TMEM158, TMPO, TOP2A, TPX2, TYMS, UBE2C, UBE2S, VRK1, YKT6
